# CPC013 HEPG2 6H-BRD-K67010098-10.0

Organism: Homo sapiens
Source: Enrichr library LINCS L1000 Chem Pert
Set type: genes differentially expressed after treatment with a drug or compound
Resource: https://clue.io/

Up-regulated or higher (46):
- AAK1 (AP2 associated kinase 1)
- ABCA5 (ATP binding cassette subfamily A member 5)
- ABCA6 (ATP binding cassette subfamily A member 6)
- ADAMTS2 (ADAM metallopeptidase with thrombospondin type 1 motif 2)
- ADGRB1 (adhesion G protein-coupled receptor B1)
- AKR1C1 (aldo-keto reductase family 1 member C1)
- APEH (acylaminoacyl-peptide hydrolase)
- ARFRP1 (ARF related protein 1)
- ARHGAP35 (Rho GTPase activating protein 35)
- ARTN (artemin)
- ASGR2 (asialoglycoprotein receptor 2)
- ASMT (acetylserotonin O-methyltransferase)
- ATN1 (atrophin 1)
- ATXN7L1 (ataxin 7 like 1)
- BAHD1 (bromo adjacent homology domain containing 1)
- BAZ2A (bromodomain adjacent to zinc finger domain 2A)
- BID (BH3 interacting domain death agonist)
- BNIP3L (BCL2 interacting protein 3 like)
- BPESC1 (blepharophimosis, epicanthus inversus and ptosis candidate 1)
- C6orf62 (chromosome 6 open reading frame 62)
- CALM1 (calmodulin 1)
- CALU (calumenin)
- CCDC85B (coiled-coil domain containing 85B)
- CCDC93 (CCC complex scaffolding subunit CCDC93)
- CCN2 (cellular communication network factor 2)
- CNNM3 (cyclin and CBS domain divalent metal cation transport mediator 3)
- DNTTIP2 (deoxynucleotidyltransferase terminal interacting protein 2)
- DYNLL1 (dynein light chain LC8-type 1)
- EDA (ectodysplasin A)
- EIF3G (eukaryotic translation initiation factor 3 subunit G)
- ERG (ETS transcription factor ERG)
- FGA (fibrinogen alpha chain)
- FPGS (folylpolyglutamate synthase)
- GM2A (ganglioside GM2 activator)
- GPR135 (G protein-coupled receptor 135)
- IGHM (immunoglobulin heavy constant mu)
- LHCGR (luteinizing hormone/choriogonadotropin receptor)
- LINC01565 (long independently transcribed non-coding RNA 1565)
- NALF2 (NALCN channel auxiliary factor 2)
- OPLAH (5-oxoprolinase, ATP-hydrolysing)
- PUDP (pseudouridine 5'-phosphatase)
- STX1A (syntaxin 1A)
- TICAM1 (TIR domain containing adaptor molecule 1)
- TM9SF3 (transmembrane 9 superfamily member 3)
- TSPAN6 (tetraspanin 6)
- WNT6 (Wnt family member 6)

Down-regulated or lower (53):
- ABR (ABR activator of RhoGEF and GTPase)
- ACAA2 (acetyl-CoA acyltransferase 2)
- ADAM17 (ADAM metallopeptidase domain 17)
- ARFGAP1 (ARF GTPase activating protein 1)
- BLTP1 (bridge-like lipid transfer protein family member 1)
- BNC2 (basonuclin zinc finger protein 2)
- BTBD7 (BTB domain containing 7)
- CDC14B (cell division cycle 14B)
- CLEC16A (C-type lectin domain containing 16A)
- COPZ1 (coat protein complex I subunit zeta 1)
- COX5A (cytochrome c oxidase subunit 5A)
- CSF2RA (colony stimulating factor 2 receptor subunit alpha)
- CTSS (cathepsin S)
- CTSZ (cathepsin Z)
- DCAF11 (DDB1 and CUL4 associated factor 11)
- DECR2 (2,4-dienoyl-CoA reductase 2)
- DLEC1 (DLEC1 cilia and flagella associated protein)
- DRD1 (dopamine receptor D1)
- DTNA (dystrobrevin alpha)
- EMC8 (ER membrane protein complex subunit 8)
- FBXO9 (F-box protein 9)
- FLJ42627 (uncharacterized LOC645644)
- GFAP (glial fibrillary acidic protein)
- HAVCR1 (hepatitis A virus cellular receptor 1)
- HUNK (hormonally up-regulated Neu-associated kinase)
- HUS1 (HUS1 checkpoint clamp component)
- IER3IP1 (immediate early response 3 interacting protein 1)
- IFNGR1 (interferon gamma receptor 1)
- IMPDH1 (inosine monophosphate dehydrogenase 1)
- JMJD7 (jumonji domain containing 7)
- KCNMA1 (potassium calcium-activated channel subfamily M alpha 1)
- LMX1B (LIM homeobox transcription factor 1 beta)
- LOC100505650
- MEAK7 (MTOR associated protein MEAK7)
- MPP3 (MAGUK p55 scaffold protein 3)
- MPZL1 (myelin protein zero like 1)
- MTCL1 (microtubule crosslinking factor 1)
- NPM1 (nucleophosmin 1)
- NR4A3 (nuclear receptor subfamily 4 group A member 3)
- NRSN2 (neurensin 2)
- NRTN (neurturin)
- OGFRL1 (opioid growth factor receptor like 1)
- P2RY2 (purinergic receptor P2Y2)
- PPFIBP2 (PPFIB scaffold protein 2)
- PPIA (peptidylprolyl isomerase A)
- RASGRP2 (RAS guanyl releasing protein 2)
- SYTL2 (synaptotagmin like 2)
- TBC1D1 (TBC1 domain family member 1)
- TFCP2 (transcription factor CP2)
- TM4SF1 (transmembrane 4 L six family member 1)
- ZCCHC24 (zinc finger CCHC-type containing 24)
- ZNF10 (zinc finger protein 10)
- ZNF821 (zinc finger protein 821)
